# Thymol_SW 1088

Organism: Homo sapiens
Source: Harmonizome dataset Tahoe Therapeutics Tahoe 100M Perturbation Atlas
Set type: drug perturbation
Association: gene-drug perturbation associations by differential expression of gene following drug perturbation
Measurement: gene expression by RNA-seq

Thymol perturbation in SW 1088 cell line (Tahoe Therapeutics)

Increased expression (100):
FN1 IGFBP3 CD44 ITGA2 CDH13 NAV1 NRXN3 CXCL8 COL6A3 VEGFC IMMP2L MT2A GBE1 KYNU FNDC3B EXT1 IGFBP7 NAMPT TFPI MAP4K4 EGFR DPYD VEGFA PLOD2 ZC3HAV1
ERRFI1 AUTS2 TGFBI HSP90AA1 PHLDA1 DST WWTR1 PTPN12 FLNA EXOC4 DCBLD2 NF1 ATRX MYLK MSN WSB1 ATP13A3 SERPINE1 PPFIBP1 GSE1 DHRSX CALD1 ZNF638 PDE4D AGAP1
MYO10 PSD3 ANXA5 SEMA3A TANC2 KMT2E ZEB2 GRB10 SDK1 EXOC6B EFNA5 IL6 LOXL2 SKAP2 ENO1 NCOA7 SOX5 WWOX MED13L HIF1A CDC42BPA TANK PCDH7 GLIS3 IGFBP5
PRRC2C ETV6 PRKCA RNF216 SHB PTPN14 MAML2 ITGA3 RAB7A AKAP12 ATP2B1 GCC2 CDK6 BPTF MAP1B ATXN1 SLC38A2 RAD51B SMYD3 TNRC6B BBX RUNX1 SETBP1 ECE1 YWHAE

Decreased expression (100):
HSPA5, TMSB10, HSP90B1, CANX, LOX, AHNAK, SDC4, TMEM158, SPARC, HM13, PDIA3, ADM, SOD2, INSIG2, SND1, LOC112694756, SPDYA, WASF2, ARF4, TFPI2, MT1X, PRRC1, TMSB4X, ZMYND8, UBR5,
CLINT1, TMEM263, TRA2A, CA12, HDLBP, RPL35A, FTH1, ARL6IP1, GNAS, PTTG1IP, PGK1, HBP1, LMAN1, RAB8B, FBXO11, HLA-E, PDIA5, HLA-C, RPL37, ITPR1, MARCHF6, TUT7, SAR1A, SPOCK1, B2M,
PDIA4, SEC61A1, RYBP, TMED9, SCD, KDM3A, EIF1, N4BP2L2, MMP14, DNAJC3, PJA2, NUCB2, KDM5B, RHOA, COL6A1, PIK3C2A, IARS1, RPL31, APOLD1, RPS11, CDC50A, MDM2, COL3A1, ERC2, PPP3R1,
ATP5F1B, WDR45B, GPR173, GNL3, KCTD9, ABI1, HMGB2, HOOK2, HNRNPA1, TPR, PPP1CB, PDXK, CIRSR, PI3, COXFA4, GPX8, SLC17A5, TPT1, TSC22D2, CNOT1, ZMYM1, YIPF5, CBX3, PID1, TPD52
